Organism: Homo sapiens
Source: Harmonizome dataset PerturbAtlas Signatures of Differentially Expressed Genes for Gene Perturbations
Set type: gene perturbation
Association: gene-gene perturbation associations by differential expression of gene A following perturbation of gene B
Measurement: gene expression by RNA-seq

Increased expression (53):
ACAT2, DDTL, EFCAB10, CRLF1, CCDC73, NAALADL2, DHX32, SRR, PRR33, DIPK1B, CTR9, DLEC1, MCMDC2, PYROXD1, ENOSF1, PMPCB, SNX22, CDC42SE1, INTS8, ACSBG1, IL16, H2BC15, RFXANK, PGM3, PHYKPL,
H4C9, GLRX5, CNP, CCNE2, METTL5, FANCI, KRR1, EPB41L4A, CEBPZOS, NELFCD, SETD6, RMND5B, ZNF593OS, COX20, LGALS8, WDR55, NFE2L3, GLRX2, CPM, AHNAK2, PLPP1, CAPN12, SH3D19, PIAS3, OPN3,
DND1, FBXO11, ASB6

Decreased expression (21):
- CERT1 (ceramide transporter 1)
- AFG3L2 (AFG3 like matrix AAA peptidase subunit 2)
- ACTB (actin beta)
- SHLD2 (shieldin complex subunit 2)
- EIF2S1 (eukaryotic translation initiation factor 2 subunit alpha)
- FMNL3 (formin like 3)
- PTRH2 (peptidyl-tRNA hydrolase 2)
- JMJD4 (jumonji domain containing 4)
- TCTN1 (tectonic family member 1)
- SLC3A1 (solute carrier family 3 member 1)
- BCL7A (BAF chromatin remodeling complex subunit BCL7A)
- POLR1C (RNA polymerase I and III subunit C)
- ZBTB45 (zinc finger and BTB domain containing 45)
- BBOF1 (basal body orientation factor 1)
- NUP62 (nucleoporin 62)
- SLC5A2 (solute carrier family 5 member 2)
- SARM1 (sterile alpha and TIR motif containing 1)
- TGFB1 (transforming growth factor beta 1)
- TKFC (triokinase and FMN cyclase)
- ATF5 (activating transcription factor 5)
- POU2F2 (POU class 2 homeobox 2)

Gene set: Perturb_4383_KO_PRMT5_SRP149386
KO perturbation targeting PRMT5 in diffuse large B-cell lymphoma TMD8 cell line (Study accession: SRP149386) (PerturbAtlas)
